Gene set: BRD-K67870070_-666_MCF7_6.0_h_10.0_um
Species: Homo sapiens
Database: Harmonizome dataset LINCS L1000 CMAP Signatures of Differentially Expressed Genes for Small Molecules
Set type: small molecule perturbation
Association: gene-small molecule associations by differential expression of gene following small molecule perturbation
Measurement: gene expression by L1000 assay

Increased expression (59):
ABCG2, ADA2, AKR1C3, AREG, CA12, CCK, CFB, CHMP4A, CNN3, COL1A1, COL1A2, CSGALNACT1, CSRP1, CYP1B1, DDIT4, DUSP1, ENPP1, EPS8, FCGBP, FOSB, FUT8, GLIPR1, GPM6B, GPX2, HMOX1,
HSPA1A, HSPA6, IER3, IKBKB, LEF1, LMO3, LXN, MATN2, MINDY1, MLLT11, MMD, NID2, PHLDA1, PLA2G2A, PPP2R5E, PTP4A1, RBP1, RCAN1, RDH11, SAT1, SCNN1A, SERPINA3, SERPINF1, SLC25A14, SOX9,
SPON1, STEAP1, TFPI2, TGFBI, TNFAIP3, TPBG, UCP2, VAV3, YWHAZ

Decreased expression (27):
- ADO (2-aminoethanethiol dioxygenase)
- KRT14 (keratin 14)
- RRAS2 (RAS related 2)
- BCL6 (BCL6 transcription repressor)
- ABLIM1 (actin binding LIM protein 1)
- HOPX (HOP homeobox)
- KRT17 (keratin 17)
- CNPY3 (canopy FGF signaling regulator 3)
- RRP8 (ribosomal RNA processing 8)
- AIM2 (absent in melanoma 2)
- IGF2BP3 (insulin like growth factor 2 mRNA binding protein 3)
- NAT1 (N-acetyltransferase 1)
- FABP4 (fatty acid binding protein 4)
- SPARC (secreted protein acidic and cysteine rich)
- ZCCHC2 (zinc finger CCHC-type containing 2)
- HMG20B (high mobility group 20B)
- DAPK1 (death associated protein kinase 1)
- S100A6 (S100 calcium binding protein A6)
- CSTA (cystatin A)
- HLX (H2.0 like homeobox)
- CD36 (CD36 molecule (CD36 blood group))
- PEG10 (paternally expressed 10)
- MME (membrane metalloendopeptidase)
- FPGS (folylpolyglutamate synthase)
- PLXNA1 (plexin A1)
- CXCL13 (C-X-C motif chemokine ligand 13)
- SPINK2 (serine peptidase inhibitor Kazal type 2)
